Organism: Homo sapiens
Source: Enrichr library LINCS L1000 Chem Pert
Set type: genes differentially expressed after treatment with a drug or compound
Resource: https://clue.io/

Up-regulated or higher (122):
ABCA4 ABHD6 ACTL7A ALOX5AP APMAP APOOL ARSD ATP2B3 ATP6V0A1 BCL7C C2CD5 CCDC30 CCKAR CCND2 CDH6 CEP76 CNPY3 CPD CPSF4 CRBN CREB1 CRYGB CRYGC CTSS CTSZ
DBI DECR2 DLD DUSP11 DUSP7 DYNC1LI2 EDA2R EI24 EID1 FRMPD4 GNAI1 HNRNPH2 HSPA13 HSPG2 HUNK HUS1 IDUA IFI44L IFT122 IGF2R IGFALS INO80B INTS9 IPO7 ITGA8
ITPKC JPT2 KAZN KIF22 KIR2DL1 KIR3DL1 KLHL35 KLHL9 LAMP2 LETM1 LGALS8 LOC100508797 LOXL2 LSM14A MACF1 MAN2B1 MAPK1IP1L MOG MYCBP2 NASP NCR1 NPAS2 NPR2 NPR3 NRG1
NRXN2 ORC1 OSBPL7 P2RY13 PEBP1 PHC1 PID1 PKLR PLEKHH3 PLXNA1 PNP POLR2I POU4F2 PPP1R14B PRPF18 PRR14 PRRC2C PSG3 PSMF1 RAB11B RBM48 RBPMS RELB RFX1 RPL18
SEC63 SNX11 SOS2 SYNRG SYTL2 TAF1A TAFAZZIN TAPBPL TBC1D1 TCP11L1 TCTN1 TGFB3 TGFBR2 TIPARP TMEM132A TNFAIP8 TXNRD1 WNT7A WSB2 YME1L1 ZNF407 ZWINT

Down-regulated or lower (61):
AP3S2, ZNF821, ADGRL2, ATXN2L, BARX2, CPNE6, PPP1R17, BABAM2, DHRS2, CACNB1, ARL6IP4, ACTB, ATP2B1, CCL11, ATXN3, CHRNG, GREM2, SPR, HSD17B12, GPATCH8, PCMT1, HHEX, ARHGAP33, RNMT, DNAAF2,
ARHGAP25, ACO2, ZNF83, GOLGB1, FAM120A, COL8A1, AGXT, DNAJC4, ATP6V1E1, CREBBP, CRB1, DYNLL1, RFNG, EIF5A, ZNF862, CEP83, CASKIN2, DPYD, CREBZF, RASGRF1, GOLM1, YJU2, ZNF91, SOX4, EHD1,
DRD1, CBLB, ASMT, GNAT1, ASAP3, TNFRSF4, CLN8, SKP1, NAV2, HCN2, BAHCC1

Gene set: CPC004 HCC515 24H-irbesartan-10.0
